Organism: Homo sapiens
Source: Harmonizome dataset DeepCoverMOA Drug Mechanisms of Action
Set type: drug perturbation
Association: gene-small molecule associations by differential expression of gene following small molecule perturbation
Measurement: protein expression by mass spectrometry

High expression (100):
PIP UBE2Q2 CCDC15 KIAA0586 TMEM64 COL6A3 MBP TIPE1 CD63 PABPC1 COX19 IFITM3 APLF ZNF431 DCAF17 TRAK2 REST FTH1 AKT1S1 KLK10 DALRD3 NPHP1 SERF2 SESN1 ZNF749
TM7SF3 RAB24 PCOLCE2 RNF220 IFFO2 ARHGAP44 ERCC6 ZNF551 FITM2 ACSM3 ST6GAL1 NDFIP2 MICB SMARCC2 PCSK9 TMPPE CLASP2 F2R GCH1 MCOLN1 ZNF184 ABHD13 MPZL2 ZFP64 TMEM205
ZNF791 MAP2K5 GOLGA4 LRFN3 PRXL2C HAUS1 GRK3 DOCK11 ZBTB3 CCNE2 NOTCH3 DUSP5 GPATCH4 LAGE3 FTL GPBP1L1 RNF126 HHEX MSLN ZNF286B MARK2 DNAH1 GK5 SRGAP3 PDP2
C6orf132 MYC ANAPC11 RNASEL APOB C5orf24 CFAP58 DMD SEMA6B C19orf25 FZD7 SPOPL TIMP3 TIMP2 CLN3 POLR3K BCL9 RFK GREB1 KCNAB1 MARCKS AGAP2 FAM193A ZNF430 RPL37

Low expression (99):
- VAV1 (vav guanine nucleotide exchange factor 1)
- PLEKHH2 (pleckstrin homology, MyTH4 and FERM domain containing H2)
- LMOD1 (leiomodin 1)
- KALRN (kalirin RhoGEF kinase)
- ZNF658 (zinc finger protein 658)
- TENT2 (terminal nucleotidyltransferase 2)
- SKIL (SKI like proto-oncogene)
- GPD1 (glycerol-3-phosphate dehydrogenase 1)
- TTLL4 (tubulin tyrosine ligase like 4)
- ADCY10 (adenylate cyclase 10)
- ZSWIM6 (zinc finger SWIM-type containing 6)
- FAM110A (family with sequence similarity 110 member A)
- KPTN (kaptin, actin binding protein)
- SLC43A2 (solute carrier family 43 member 2)
- MAGEE1 (MAGE family member E1)
- DYRK2 (dual specificity tyrosine phosphorylation regulated kinase 2)
- RNF13 (ring finger protein 13)
- SPIRE1 (spire type actin nucleation factor 1)
- MBNL2 (muscleblind like splicing regulator 2)
- CAPN6 (calpain 6)
- AIRIM (AFG2 interacting ribosome maturation factor)
- TSSC4 (tumor suppressing subtransferable candidate 4)
- MIS12 (MIS12 kinetochore complex component)
- UBE2E2 (ubiquitin conjugating enzyme E2 E2)
- ZFP30 (ZFP30 zinc finger protein)
- ICAM1 (intercellular adhesion molecule 1)
- PIAS3 (protein inhibitor of activated STAT 3)
- ATAT1 (alpha tubulin acetyltransferase 1)
- DDX46 (DEAD-box helicase 46)
- CFAP410 (cilia and flagella associated protein 410)
- TTC39B (tetratricopeptide repeat domain 39B)
- CCNQ (cyclin Q)
- ABHD4 (abhydrolase domain containing 4, N-acyl phospholipase B)
- SEPHS2 (selenophosphate synthetase 2)
- MAGEF1 (MAGE family member F1)
- ABCC9 (ATP binding cassette subfamily C member 9)
- KLF5 (KLF transcription factor 5)
- IER5L (immediate early response 5 like)
- TCP11L1 (t-complex 11 like 1)
- STEAP3 (STEAP3 metalloreductase)
- FHOD3 (formin homology 2 domain containing 3)
- CACNB3 (calcium voltage-gated channel auxiliary subunit beta 3)
- TMC4 (transmembrane channel like 4)
- CDKN1B (cyclin dependent kinase inhibitor 1B)
- MOCS2 (molybdenum cofactor synthesis 2)
- MPV17 (mitochondrial inner membrane protein MPV17)
- GNG5 (G protein subunit gamma 5)
- NPHP3 (nephrocystin 3)
- PPT1 (palmitoyl-protein thioesterase 1)
- KITLG (KIT ligand)
- ZBTB49 (zinc finger and BTB domain containing 49)
- ZNF317 (zinc finger protein 317)
- DMWD (DM1 locus, WD repeat containing)
- DES (desmin)
- MEX3A (mex-3 RNA binding family member A)
- GRK5 (G protein-coupled receptor kinase 5)
- MRAS (muscle RAS oncogene homolog)
- CHCHD4 (coiled-coil-helix-coiled-coil-helix domain containing 4)
- SYN2 (synapsin II)
- CCAR2 (cell cycle and apoptosis regulator 2)
- DESI1 (desumoylating isopeptidase 1)
- MARK4 (microtubule affinity regulating kinase 4)
- SIGMAR1 (sigma receptor chaperone 1)
- ING4 (inhibitor of growth family member 4)
- SLC67A1 (solute carrier family 67 member 1)
- DIPK1B (divergent protein kinase domain 1B)
- ZNF611 (zinc finger protein 611)
- CES2 (carboxylesterase 2)
- TNFRSF21 (TNF receptor superfamily member 21)
- CALD1 (caldesmon 1)
- TIMM22 (translocase of inner mitochondrial membrane 22)
- HGH1 (HGH1 cochaperone)
- PLEKHA7 (pleckstrin homology domain containing A7)
- ZNF136 (zinc finger protein 136)
- C18orf32 (chromosome 18 open reading frame 32)
- CD58 (CD58 molecule)
- ZNF92 (zinc finger protein 92)
- SLC2A13 (solute carrier family 2 member 13)
- CDC26 (cell division cycle 26)
- NEIL1 (nei like DNA glycosylase 1)
- ZBED8 (zinc finger BED-type containing 8)
- CDK18 (cyclin dependent kinase 18)
- LYPLA2 (lysophospholipase 2)
- MARCHF7 (membrane associated ring-CH-type finger 7)
- SULF2 (sulfatase 2)
- TMEM184B (transmembrane protein 184B)
- PARP16 (poly(ADP-ribose) polymerase family member 16)
- FBXO10 (F-box protein 10)
- TIMP1 (TIMP metallopeptidase inhibitor 1)
- NCBP2AS2 (NCBP2 antisense 2 (head to head))
- FAM241A (family with sequence similarity 241 member A)
- MAPK7 (mitogen-activated protein kinase 7)
- BMP4 (bone morphogenetic protein 4)
- METTL9 (methyltransferase 9, His-X-His N1(pi)-histidine)
- CCDC158 (coiled-coil domain containing 158)
- ARMC5 (armadillo repeat containing 5)
- HYCC2 (hyccin PI4KA lipid kinase complex subunit 2)
- EVA1C (eva-1 homolog C)
- ALKBH7 (alkB homolog 7, RNA demethylase)

Set: Eletriptan
Link: https://pubchem.ncbi.nlm.nih.gov/compound/77993
